# CPC011 A375 6H-geldanamycin-10.0

Organism: Homo sapiens
Source: Enrichr library LINCS L1000 Chem Pert
Set type: genes differentially expressed after treatment with a drug or compound
Resource: https://clue.io/

Up-regulated or higher (127):
ABAT, ABCA1, ABCC2, ABR, ACLY, ADRA1A, AGER, AKAP8L, AMT, AMZ2, ANK1, APOOL, ARG1, ARHGAP12, ATG4B, ATP11B, ATP2B2, ATP2C1, AURKA, BATF, BBLN, BCL11A, BRD3OS, BSPRY, C5,
C6orf62, CASKIN2, CASP1, CCDC144A, CCL25, CDHR1, CFAP410, CHAF1B, CHST5, CLCNKB, CNGB3, COPZ2, CREM, CRTAP, CRYGB, CRYGC, CSF1, CXCL9, DDX19A, DHTKD1, DHX8, DICER1, DMAC2, DSG2, DTL,
DVL1, EEF1E1, EHD2, EHD3, EML3, ENSA, ENTPD1, EPAS1, EPN2, EPS8L2, ERG, ERLIN1, FBN1, FOXC2, FRS3, FSCN1, GDI2, GID8, GTF2H2B, HBEGF, HDLBP, HEATR1, HES1, HHEX, HNF4A,
HSP90B1, HSPH1, IAPP, IARS1, IDUA, IFNGR1, IGHM, IL16, INVS, ITGA10, ITGB3, ITGB4, MAP2K3, MAPKAPK5-AS1, MELK, MNAT1, MOG, MYCBP, NPHS1, NR0B1, NR0B2, NREP, OSER1, P2RY13, PHGDH,
PKP3, PLS1, PLSCR2, PMVK, POLD4, POLG2, PPP1R14B, PRX, PTK2B, RAE1, RAP2A, RFX1, RITA1, RNF19B, RNF34, RPA2, SASH3, SRC, THAP11, TMEM109, TMEM258, UBE2L6, VEGFA, YJU2, ZNF107,
ZNF586, ZNF669

Down-regulated or lower (59):
- ATP6V0C (ATPase H+ transporting V0 subunit c)
- FAM153A (family with sequence similarity 153 member A)
- RPL23AP7 (ribosomal protein L23a pseudogene 7)
- COPS7B (COP9 signalosome subunit 7B)
- KIF14 (kinesin family member 14)
- NUP188 (nucleoporin 188)
- CELSR3 (cadherin EGF LAG seven-pass G-type receptor 3)
- MFSD1 (major facilitator superfamily domain containing 1)
- CCDC33 (coiled-coil domain containing 33)
- BABAM2 (BRISC and BRCA1 A complex member 2)
- APMAP (adipocyte plasma membrane associated protein)
- CCL5 (C-C motif chemokine ligand 5)
- AMDHD2 (amidohydrolase domain containing 2)
- BBIP1 (BBSome interacting protein 1)
- HLA-DRA (major histocompatibility complex, class II, DR alpha)
- ASAP3 (ArfGAP with SH3 domain, ankyrin repeat and PH domain 3)
- KYAT3 (kynurenine aminotransferase 3)
- FAM149B1 (family with sequence similarity 149 member B1)
- BIN3 (bridging integrator 3)
- TMEM230 (transmembrane protein 230)
- EHMT1 (euchromatic histone lysine methyltransferase 1)
- CALU (calumenin)
- ITGB4 (integrin subunit beta 4)
- ARHGAP19 (Rho GTPase activating protein 19)
- BLVRB (biliverdin reductase B)
- CA14 (carbonic anhydrase 14)
- CACNB1 (calcium voltage-gated channel auxiliary subunit beta 1)
- CREB3L1 (cAMP responsive element binding protein 3 like 1)
- ITCH (itchy E3 ubiquitin protein ligase)
- DNAI2 (dynein axonemal intermediate chain 2)
- RAB3GAP2 (RAB3 GTPase activating non-catalytic protein subunit 2)
- EBAG9 (estrogen receptor binding site associated antigen 9)
- HIPK3 (homeodomain interacting protein kinase 3)
- ARHGAP11A (Rho GTPase activating protein 11A)
- NPRL2 (NPR2 like, GATOR1 complex subunit)
- SZRD1 (SUZ RNA binding domain containing 1)
- CEP85 (centrosomal protein 85)
- NALF2 (NALCN channel auxiliary factor 2)
- IFNA14 (interferon alpha 14)
- ECPAS (Ecm29 proteasome adaptor and scaffold)
- IKBKB (inhibitor of nuclear factor kappa B kinase subunit beta)
- DOCK5 (dedicator of cytokinesis 5)
- BBS10 (Bardet-Biedl syndrome 10)
- DICER1 (dicer 1, ribonuclease III)
- CARMIL1 (capping protein regulator and myosin 1 linker 1)
- CDC14B (cell division cycle 14B)
- FOXO3 (forkhead box O3)
- DKK3 (dickkopf Wnt signaling pathway inhibitor 3)
- ALOX5AP (arachidonate 5-lipoxygenase activating protein)
- DNASE1L1 (deoxyribonuclease 1 like 1)
- NPRL3 (NPR3 like, GATOR1 complex subunit)
- STK10 (serine/threonine kinase 10)
- ASXL2 (ASXL transcriptional regulator 2)
- AP1M2 (adaptor related protein complex 1 subunit mu 2)
- GPRASP3 (G protein-coupled receptor associated sorting protein family member 3)
- AAGAB (alpha and gamma adaptin binding protein)
- APPBP2 (amyloid beta precursor protein binding protein 2)
- NTRK2 (neurotrophic receptor tyrosine kinase 2)
- NRSN2 (neurensin 2)
